Organism: Homo sapiens
Source: Enrichr library LINCS L1000 Chem Pert
Set type: genes differentially expressed after treatment with a drug or compound
Resource: https://clue.io/

Up-regulated or higher (73):
ADRA1A, ASS1, ATRAID, C1QA, CCND2, CD40, CD44, CDK10, CEP104, CEP68, CLCNKB, COL10A1, COL11A1, COL16A1, COL2A1, CYP2A7P1, ECEL1, EIF5A, ENSA, GID8, GNG5, GTF2E2, HAVCR1, HEMK1, HSPG2,
ID3, ID4, IDS, IFNGR1, IL16, ITGA5, KAT7, KCND3, KHDRBS3, LMX1B, MARS1, MAU2, MBNL1, MELK, MIA2, MLNR, NPAS1, NPEPL1, NQO2, NRXN2, ODR4, PLSCR2, PLXDC1, POLR1HASP, PPCDC,
PRX, PRY, PTK2B, PTMA, REEP4, RPA1, RREB1, SERPINB13, SLC29A1, SPINK2, SSTR3, STUM, TBC1D1, TLCD3A, TOX4, ZNF821, ZNF839, ZNF84, ZNRF4, ZP2, ZWINT, ZZEF1, ZZZ3

Down-regulated or lower (92):
ABLIM1, ACAT1, ADK, AGK, AICDA, ALDOC, APOC4, ARID3B, ARID5B, ARRB2, ASGR2, ATP2C1, ATP6V0C, ATP6V1C1, ATXN10, AURKB, BBS7, BRCA2, BTF3, CACNB1, CAPRIN2, CBX1, CCDC33, CCDC40, CCDC93,
CCHCR1, CD3G, CD4, CD6, CDT1, CEACAM1, CENPM, CENPN, CEP97, CERS4, CHD3, CNTLN, COPB2, CPA2, CPS1, CROCC, CTSD, CUL4A, CXCR1, CYP2A7, DAAM2, DBP, DENR, DIP2A, DSP,
DUSP3, DUT, DYNLL1, EDNRB, EHBP1, ELK4, ERN1, FAM114A2, FBXO9, FFAR2, FMO2, FOXN1, GHRHR, GNPAT, GOLGA2, GPER1, HADHB, HAND2, HDLBP, HLA-DRA, HSD17B12, IL17RC, NALF2, POLD4, PRKAR1B,
PSMD2, RAB21, RAB27A, RAI14, RLBP1, SATB1, SGCB, SKIC8, SMNDC1, SORBS3, SPAG7, TMCO1, TMEM230, TMEM97, WASHC5, WIPF2, XK

Set: CPC013 MCF7 6H-BRD-K83336168-10.0
